Gene set: PRPS1
Species: Homo sapiens
Database: Harmonizome dataset CM4AI KOLF21J CRISPRi Gene Perturbation Atlas
Description: phosphoribosyl pyrophosphate synthetase 1. This gene encodes an enzyme that catalyzes the phosphoribosylation of ribose 5-phosphate to 5-phosphoribosyl-1-pyrophosphate, which is necessary for purine metabolism and nucleotide biosynthesis. Defects in this gene are a cause of phosphoribosylpyrophosphate synthetase superactivity, Charcot-Marie-Tooth disease X-linked recessive type 5 and Arts Syndrome. Two transcript variants encoding different isoforms have been found for this gene. [provided by RefSeq, Feb 2011] (NCBI Entrez Gene Database, 5631)
Set type: gene perturbation
Association: gene-gene perturbation associations by differential expression of gene A following perturbation of gene B
Measurement: gene expression by RNA-seq

Increased expression (273):
SV2C, ARHGEF15, PCDHA1, CIMAP1D, C10orf105, RASSF10, EPN3, NWD2, KCNAB3, DDC, TCAP, C8orf74, TNR, C1orf146, CROCC2, ECEL1, OR14A2, FCN3, FXYD3, DYTN, TNFSF9, C17orf107, APOB, LDHC, CCDC177,
OR10A2, SLC22A13, ADGRE3, ARHGAP36, PCDHGB3, SERPINA12, PRODH2, TOMM20L, GNLY, UNC13C, TXNDC8, HES3, ZEB2, NDST4, HSD3B7, OLIG3, GABRA4, B3GNT6, ACOT12, CAPS, LGALS4, GALR2, ACY3, NMUR1, SPON2,
HIC1, SLC22A7, OR2G6, PRSS36, RSPO3, ADH1C, TLX2, ASPA, CCT8, MFAP5, TAL2, TNIP3, TRPV6, TNFRSF9, LRRC10B, OR6J1, SMIM32, MLN, SLC2A2, C1QTNF9B, IFIT1B, ASB4, MYPN, DOK7, FCMR,
LY6K, IMPG1, CLEC6A, LRRC72, PNLIPRP1, SCEL, THSD8, LRRC8C-DT, NOTCH2NLB, LOC124902436, INSYN1, GNG5B, DIPK1C, H1-6, ST6GALNAC2, OR9H1, LTB4R2, CD300LF, STARD6, PGA5, CPED1, RAET1G, ACR, P2RY8, GPR6,
COX4I2, HLX, SLC6A19, CD5, LURAP1L, SLC5A1, VWA5B2, ACTL10, FOXD1, UTS2, CCR3, PRR4, NPFF, C1QTNF9, SLC9A3, RNF113B, TLR7, SLPI, OR51B4, FAM43B, CCDC17, SLC26A9, NR4A3, FOSB, OR56A3,
HCRT, DQX1, OTC, GRK7, TSLP, HHLA2, CXCR6, GCOM1, OR5H14, SCML4, CT55, ABCG8, KCNK9, HSF4, PAG1, CPZ, TBPL2, GBA3, MORC1, PCDHGB5, PCDHGB7, ITGBL1, LRRC46, CCL24, GOLGA6A,
SLC47A2, POU2AF1, RGS8, MNDA, LGALS14, MSMP, IGIP, POU4F2, KCNA1, IL25, GAS2L2, NPY2R, LY6G6C, PSG3, AKR7A3, ANKRD53, EMP1, C2CD4B, PMP2, NUPR1, KCNN4, IL1B, TEKT5, SLC22A24, SLC31A2,
CHRNA6, CFAP61, EIF4E1B, ANKRD62, FUT6, MAGEC3, FOXG1, C17orf78, FGF10, TAS2R46, TAS2R41, PIK3R6, AMDHD1, NNMT, IL33, THEM5, CIB4, BOD1L2, CD226, BTBD16, PLGLB2, SLC7A4, BTBD19, AMER3, GALP,
R3HDML, CARNS1, TSSK1B, PITX3, GCM1, OR6B1, ARGFX, GOLGA6L10, TPTE2, TM6SF1, TFEB, HLA-DRA, SNX2, INF2, SELENOF, EFHB, TEAD4, MTFR1, OLFML3, PALB2, BIN3, TGFB2, UBB, MAST1, PRXL2C,
TGFBI, CDCA2, HYLS1, PER3, MYG1, PHF8, DEFB134, KNSTRN, WBP2NL, ZNF750, MT1G, SLC30A10, GPR162, ZPBP, PRSS22, BOLL, GPAA1, NKD2, ADORA1, CEP19, FOSL2, ZSCAN22, ARHGAP15, HSD11B2, MTERF3,
SGSM2, CHRNG, FYB2, ASB6, TUBGCP3, SH3GL1, SHC4, CA7, ZNF175, GEMIN6, RANBP1, TMEM123, ERVH48-1, TBL3, PRMT5, RPS6KA2, GABARAPL1, PZP, VEZT, SPIB, SUGCT, ZNF100, HSP90AA1

Decreased expression (102):
BAIAP2L2, DOK3, EPSTI1, SPATA45, NPPC, LSM11, OOSP1, SLC5A8, DUSP10, CIMAP2, PDE1B, S1PR1, CD160, ERAS, UCP3, HES2, FGF22, USP50, HPGD, GADL1, BAIAP3, MAGIX, MEPE, PENK, LRRC19,
PVALEF, CBX8, PRSS50, AAR2, LMNTD1, OR56A4, KCNS1, CEBPA, CDC20B, TIMELESS, RAMP1, ZFP3, SFXN3, KCNA3, SMPDL3A, TM6SF2, OVOL1, RGPD5, LGR6, FCSK, PIWIL4, ADSS1, LUZP1, NR2E3, AMPH,
MALL, CCDC71, INVS, ACAP2, BCL11A, TRIL, CFAP100, ZC3H4, RNF34, BCAR3, AREL1, CASP8, CD37, TMEM9, ALS2, BCL2L14, PCOLCE2, GCA, BID, PABIR1, PTGR2, SPA17, BCDIN3D, MMP14, ARMC7,
LSM14B, NUFIP2, ANKFY1, PANK1, PCDHA9, PGAP4, GPALPP1, USP3, ADM2, ANKRD10, IL1RAP, ACAD11, PTMA, FNDC3B, BAD, XTBD1, MAMDC2, VPS13D, ENHO, IST1, HMMR, RBM4B, NAV3, ENDOV, WASHC2C,
AARSD1, ZNF580
